Organism: Mus musculus
Source: KnockTF
Method: differential expression after knockdown or knockout of a transcription factor or cofactor; direction is not given

Most changed genes, in the source's order (200):
Rangrf, Raet1c, Tmsb15b1, Prl2c4, Serpina1d, Il11ra3, T2, Gm10375, Serpina1a, Gm14308, Xlr, Trim12a, Gm17019, Klra4, H2-M10.5, Pcdhac2, Oxct2a, Gm5464, Ackr5, Ear2, Mup4, Grm6, Ppp1r3c, Rgs7bp, Cyp11a1,
Ttbk1, Gm15114, Iigp1, Zfp92, Gm15097, Ttc34, Lgi3, Fam107a, Sst, Zfp936, Lgals6, Rhox9, Tox, Klra2, Lrrn4, Gria1, Fam236f, Eif4e1b, Fgfr4, Gstt1, Gsdmc3, Rhov, Rhag, Hoxd13, Slc11a1,
Wnt7b, Trpv5, Mep1b, Creb5, Abcc9, Hpcal4, Csf3r, Ptprc, Cd96, Kcnk3, Duox2, Tmem150c, Alx1, Wnt7a, Robo4, Il12rb2, Lum, Ctrl, H2-T10, Gnmt, Hmx1, Fbxo41, Dmrtc1b, Galnt13, Sorcs1,
Gpr37, Bdh2, Nefm, Ccna1, Cts8, Lypd3, Npc1l1, Cttnbp2, Cnr2, Tph1, Cfap144, Tgtp1, Hdc, Nell1, Mall, Gsta1, Casp1, Lcp2, Tlr5, Kcne4, Aqp11, Sez6, Abca12, Lpar3, Fam167a,
Foxl1, Khk, Hnmt, Aldh1a3, Wfikkn2, Tm6sf2, Cspg5, Ifit3, Scgb3a1, Lgals4, Has1, Nr1h3, Rhox6, Pcsk5, Slc25a31, Acta1, Grik4, Lca5l, Ifnz, Nrsn1, Fam78b, Lrp2bp, Slc24a3, Zfp456, H2-DMb2,
Grik2, Mmp25, Pcdhb7, Il18r1, Tub, Gamt, Crybb3, Popdc3, Fermt3, Defb1, Mlxipl, Rbm46, Shc3, Popdc1, Rab20, 3300002I08Rik, Duoxa1, Ces2b, Cd163, Calcoco2, Doc2b, Cd200r1, Hormad2, Gpr18, Camk1g,
Fbxl13, Pou2f3, Tnf, Grpr, Or52u1, Bfsp2, Arl11, Asb5, Rdh19, Tmem54, Cntfr, Prss22, Rdh16, Akap6, Fcrl2, Npy2r, Mb, Atp8b1, Rimkla, Cd36, Cyp27b1, Slc46a2, Upk3b, Nptxr, Crct1,
Enox1, Gm614, Crispld2, Optc, Mpp3, Sema3d, Kcnh1, Gng8, F5, Sv2c, Hoxc13, Gimap6, Sytl4, Btn2a2, Cacna1s, Pcdhb21, Slc1a2, Got1l1, Gkn1, Fam161a, Prss46, Adra2a, Bmx, Peg10, Pde11a

Perturbed factor: Tet1 (DataSet_11_327)
